Gene set: PRXL2B
Species: Homo sapiens
Database: Harmonizome dataset LINCS L1000 CMAP CRISPR Knockout Consensus Signatures
Description: peroxiredoxin like 2B (NCBI Entrez Gene Database, 127281)
Link: https://ncbi.nlm.nih.gov/gene/127281
Set type: gene perturbation
Association: gene-gene associations by differential expression of gene A following perturbation of gene B
Measurement: gene expression by L1000 assay

Increased expression (250):
IFI27, FABP4, ISG15, COG7, IFI6, S100P, IFI44L, S100A7, CD93, MX1, IFIT1, CXCL8, ATF3, MX2, ADH1B, IL1RN, PROM1, ACKR3, COL14A1, ACTA2, CLEC2B, PEG3, TIMP3, ISLR, MARCKS,
OAS1, THBS2, FN1, SERPINA5, EMP1, THBS1, NPIPB3, FRZB, CCNA2, RSAD2, SAMD9, LCP1, CARMIL1, ASPN, FZD6, IFI44, RNASET2, DCN, HLA-DRB1, CSTA, TPPP3, HEY1, SPARCL1, CD36, EGR3,
FABP5, SERPINF1, RARRES2, CFD, IFNGR1, SPARC, OAS3, OAS2, TFPI, C1S, PDZD2, IFIH1, MYO1B, HMBOX1, PRNP, SGCE, CHST15, MFAP5, IFIT3, MXRA5, DPYSL2, ZFPM2, KRT5, KLF6, THBD,
FILIP1L, RARRES1, SPRR3, CCN2, MTUS1, IGF1, LMO2, COL10A1, ELK3, ITM2C, CSTB, ECM2, PPIF, KRT14, ANO1, MAFB, S100A8, CDH5, XAF1, EGFL6, JAG1, PIGP, HBEGF, ASAP1, CRK,
ITIH5, SORBS1, AKAP12, C3, F3, MECOM, ANXA6, KRT19, NR2F2, UBFD1, KRT13, GET1, NCAM1, TSPAN7, KHDRBS3, RTP4, LPAR6, EFNA1, CMAHP, SERPINB5, SLC19A2, MUC5AC, ABAT, CDKN1A, PLN,
APOLD1, GNAI1, CPE, RANBP9, WSB2, LYZ, HERC6, ISG20, SRPX, COX7A1, TAGLN, SAT1, PI3, LYPD1, TMEM100, OASL, DEFB1, HLA-DQA1, CD34, KRT17, TNFSF10, MAGEA3, RAMP1, ADIRF, HMOX1,
COL11A1, SP110, PLVAP, CFB, MGP, ASXL2, SELE, PLCB1, MAP4K4, GPX1, PALLD, LHFPL6, POLR2D, DDX60, FEZ1, MMD, BAMBI, KLF2, LGALS13, DHRS2, BTK, SPRR1B, GNAS, NFKBIA, PLAU,
P2RY14, PCDH17, ZKSCAN1, MAN1A1, SYNE3, LAMA2, TNFRSF10B, BTG3, SLPI, CFI, SP100, CD200, RNPS1, VWF, PMAIP1, RNF144A, INHBA, SLC16A1, ALDH1A3, GUCY1A1, COL15A1, LIMS1, ADIPOQ, FBN1, ROBO1,
C7, RFC5, SPINK1, PTGIS, SPRR1A, PLLP, HSPD1, HERC5, MAF, PEBP1, FXYD3, PARP12, IFI16, OPTN, NRCAM, CD53, GPM6B, HTR2B, AKR1C2, SFRP1, SPATS2L, CEL, HSPB1, ARFGEF2, MAP1LC3B,
TMBIM1, FRMD4B, PALMD, FGFBP1, SOBP, PDGFRL, NUAK1, FABP7, CSRP2, IL6ST, IL6R, F2RL1, ZNF706, LAMA4, ADGRL4, GLT8D2, RIOX2, SLC2A10, ME2, KLHL24, DAAM1, SNAI2, SASH1, VCAN, DHRS9

Decreased expression (249):
SSBP2, TIMM22, MAP7, CA12, CHI3L1, NTS, SLC3A1, P3H2, OLFM4, CXCL9, HBD, ABCC4, DEPTOR, FBP1, CRYM, TMEM158, PRUNE2, NEFH, GRIA2, MYBL1, CPB1, AKR1B1, LDOC1, IDO1, SCGB1D2,
AGR2, NRGN, AUTS2, MS4A3, KIF20A, SLC47A1, MLLT3, SERPINE2, TNC, GAL, ZNF580, TGFB1, RNASE2, PCSK1, MTCL1, IGLL1, LTF, LEF1, SLC37A4, G6PD, PKM, GALC, ATP8A1, CRISP3, STXBP2,
FZD2, RRS1, HOXB2, PRPF4, ARHGAP22, IPO13, PDZK1, CHST2, SNCA, POLR2L, MLPH, RERE, KLK2, TPSAB1, CA11, TLN1, LMNB2, PLOD2, ITK, CTSW, RPS4Y1, FCER1A, FXYD2, SPINK2, AMH,
JCHAIN, FTH1, KRT18, SLC4A4, QPCT, PLAAT3, OGFOD3, DNMT3B, LRP2, CAMP, AZU1, CTSZ, TLK2, CAPG, PRG2, SLC17A3, VAMP1, DGKZ, HPN, CITED1, AMD1, FGFR3, LGALS1, DPP4, GBE1,
TMSB15A, SIRT3, ACSM3, COX16, TK1, PDZK1IP1, PPM1B, PCP4, DDAH1, NECTIN3, SPRED2, KCNK3, AHSP, AKR1C3, PSPH, PPM1H, CD40, ALDH3A2, MAN1C1, IL7R, EML3, VIM, PLCB3, NPY, IRX5,
GGT1, SALL1, DLEU1, MGAM, FAM117A, TPD52L1, SEL1L3, QDPR, NANOG, EREG, VPREB3, SLC7A8, ABCA2, NUCB1, NFE2, CAAP1, IMPA2, SLC7A1, ARHGEF18, RAB3B, PHLDA2, FBXO11, DTWD1, BIRC5, LOC283683,
FAM13A, USH1C, SCGB2A1, LTA4H, BNIP3, DHRS11, MAP3K5, ANXA13, P4HTM, AGRN, ARMCX2, EPHA4, FARP1, LIN28A, CENPE, HMG20B, ACO1, TNPO1, CLIC3, FOXM1, PDE4D, MZB1, SMYD3, SHISAL1, TTC38,
CBS, LGR4, ORC1, TRMT5, KLK3, LRIG1, MLEC, PLAAT4, DDX6, FBN2, COL4A3, RXRA, CCDC86, ARMCX6, SPINT2, COL4A5, SSBP3, PRKCSH, S100A12, HP, NCKIPSD, ITGA3, GSTT1, CYP1B1, CACNA2D2,
DACH1, GALNT10, CEACAM8, BTBD2, YKT6, EFHD2, KLF1, MYL4, CDC42EP3, PGGHG, EPHX2, IGSF1, PXN, PRR16, HMGN5, CTBP2, NPR3, EXPH5, BASP1, CNPY3, LUC7L3, USP48, PF4, MRPS2, ELAPOR1,
PAK1, PAEP, SPATA20, ADAT1, MS4A1, JADE1, ARHGAP11A, PBXIP1, TRIM44, DMPK, PDGFD, SH3BGRL, CHKB, MRPL9, NT5DC2, KIF11, BDNF, SCGB2A2, FAAP100, ANP32E, ACTC1, XAB2, ELP1, GNAO1
